CB-59-FD39_10uM
Homo sapiens, Harmonizome dataset NIBR DRUG-seq U2OS MoA Box Gene Expression Profiles

Dose=10uM, NS3763, iGluR5 (GluK5) Antagonists targeting GRIK1 (Novartis, 4359312)

Link: https://pubchem.ncbi.nlm.nih.gov/compound/4359312
Set type: drug perturbation
Association: gene-drug perturbation associations by differential expression of gene following drug perturbation
Measurement: gene expression by RNA-seq

Increased expression (8):
MYL2, ALDH7A1, EIF3F, GNG5, TRMT112, RERGL, VIM, CCNE1

Decreased expression (2):
WDR41, ZNF26
